Abiraterone acetate_MIA PaCa-2
Homo sapiens, Harmonizome dataset Tahoe Therapeutics Tahoe 100M Perturbation Atlas

Abiraterone acetate perturbation in MIA PaCa-2 cell line (Tahoe Therapeutics)

Set type: drug perturbation
Association: gene-drug perturbation associations by differential expression of gene following drug perturbation
Measurement: gene expression by RNA-seq

Increased expression (100):
EEF2, HSP90AB1, EIF4H, TPM3, MCL1, LOC112694756, PCBP2, RPL3, SET, PLEC, MSN, MYH9, DNAJC5, GARS1, FOSL1, ARRDC3, PRRC2A, NUP58, SRRM2, SLCO4A1, SF3B1, HSPA9, HNRNPA1, KTN1, GPRC5A,
VEGFA, DDIT4, RTN4, APLP2, PPP1R15A, SFPQ, ADAM17, OGT, XPO1, HSPD1, MATR3, MIDEAS, POTEF, TNIP1, PRRC2C, ERO1A, HDGF, HYOU1, BNIP3L, SERPINA3, YWHAG, FXR1, CEP250, KCNMA1, RAB6A,
TRA2B, TNFRSF6B, PDIA6, HSPA8, SPIRE1, YBX1, HERPUD1, SESN2, ZNF148, SLK, NCOR2, SP3, HLA-C, BEGAIN, UBA6, SYNCRIP, ZMIZ1, AP2M1, ANKRD11, NDRG1, EIF5, YEATS2, AK2, EEF1A1, RSRC2,
XPO6, SZRD1, FAM120A, ADAM9, PNN, DNAJB6, WDR43, BCLAF1, TNFAIP2, SLC25A6, RHOA, PGM3, ACBD3, DDX41, NARS1, TMBIM6, POM121, SREK1, BRD2, NONO, ARHGEF2, EIF4G1, CABIN1, SLC7A5, HILPDA

Decreased expression (100):
GAPDH, VIM, TP63, CD44, PSD3, TM4SF1, SMURF2, TMSB10, PTMA, RUNX1, HSPA5, SEMA3A, EHBP1, SCD, SRGAP1, DST, TPT1, DLG1, MT2A, HLA-B, STAT1, ARHGAP5, IMMP2L, NFAT5, AHNAK,
SP100, RASSF8, ASAP1, RIGI, ZBTB38, PARP14, PGK1, GCLM, ERRFI1, TFPI, WWTR1, CANX, IL1RAPL1, TXNRD1, EPHA4, SEMA3C, ZNF217, IFIH1, SLC4A7, DPYD, WARS1, NPAS2, USP34, APP, ZC3HAV1,
ZMYND8, CMIP, VMP1, RPS24, HDAC9, SERPINB9, ACTG1, NCEH1, SMYD3, PLSCR1, RPL12, PHLDB2, RPS8, ADGRG6, RAB7A, DDX60L, TSC22D1, FMNL2, CFAP299, IGF2BP3, FBXO11, ANKRD28, GNB1, VCL, RPL36A,
ASAP2, EMP1, RPS6, NF1, SDCCAG8, LDHA, EREG, AP3B1, FUS, BRAF, EIF4A1, RPS23, ASH1L, SRGN, STK17A, BZW1, RPS6KA3, SLC25A36, PMP22, LMAN1, RPL19, ZEB1, SLCO1B3, BICD1, RPL28
